Gene set: Macitentan_NCI-H596
Species: Homo sapiens
Database: Harmonizome dataset Tahoe Therapeutics Tahoe 100M Perturbation Atlas
Description: Macitentan perturbation in NCI-H596 cell line (Tahoe Therapeutics)
Set type: drug perturbation
Association: gene-drug perturbation associations by differential expression of gene following drug perturbation
Measurement: gene expression by RNA-seq

Increased expression (100):
GAPDH, VIM, HSP90B1, MT2A, IGF2, EIF1, COL6A3, SERPINE1, AKAP12, SPTBN1, TM4SF1, PTMA, MMAB, NFAT5, RPS3, NDRG1, FTL, HSP90AB1, NKD1, LDHA, RABGEF1, RPS6, ZBTB20, KTN1, SPAG9,
TMSB10, PGK1, PLOD2, MYO10, USP3, CALR, KDM6A, ITGB1, JMJD1C, GRB10, EGR1, NAV2, PRKG1, GNPDA1, DSCAM, ANXA2, FNIP1, EPS8, TAF1D, UACA, P4HB, KDM3A, CARD16, HNRNPC, MAML2,
CDC42BPA, GSK3B, MBNL1, SLC38A1, ARIH1, CANX, STK24, ERRFI1, ERBIN, ELL2, TENM3, PIK3C2A, GBE1, RPL12, OSBPL8, DCBLD2, ZNF644, RPL13A, SSBP2, NF1, RERE, FN1, AKAP9, RPS8, PTK2,
CADM1, MED13L, CD44, BBX, DLG1, ENO1, ZFAND3, ERO1A, RPS19, INHBA, AFAP1, NAMPT, TPT1, ZNF638, STC1, SLC38A2, DNAJC3, HERC4, ITGAV, RPL31, USP34, RPLP1, BIRC6, LRBA, HSP90AA1

Decreased expression (100):
CD55, PDE10A, PDE4D, PSD3, DOCK4, TBC1D5, EXT1, AGAP1, SMYD3, IMMP2L, PHLDB2, FNDC3A, SRGAP1, PDLIM5, VCL, PRRC2C, AOPEP, EFNA5, HNRNPU, EGFR, TBC1D8, ITCH, TAX1BP1, SLTM, ATP9B,
PLCB1, MARCHF7, TCF12, ALCAM, CDKL5, ITGA2, ASPH, THSD4, MYCBP2, PDE3A, CDH13, NUFIP2, KDM2A, IQGAP1, SLC2A13, TLK1, FLNB, TAS2R14, ZC3HAV1, SAMD4A, PLEKHA5, TRIO, LRRFIP1, FNDC3B, RORA,
DOCK5, BRIP1, RBPJ, LAMB3, ADAMTS6, NALF1, PKM, RIGI, HDLBP, ZNF292, NIPBL, CERS6, RICTOR, PCNX4, PARD3, KMT2C, MBD5, TXNRD1, COPA, BRAF, PITPNC1, GOLGA4, PRKD3, ANKRD11, AKAP13,
OGA, DENND5B, PUM2, HNRNPD, EIF4G3, MAP4, SYT1, ARHGAP32, EEF2, NBEAL1, RASSF8, GPBP1, ARID4B, TAF15, SETD5, TOP1, ROBO2, XPO1, HNRNPA2B1, KMT2E, YWHAG, ZMYM2, MYO1E, SHANK2, CTBP2
